Gene set: Palmatine (chloride)_J82
Species: Homo sapiens
Database: Harmonizome dataset Tahoe Therapeutics Tahoe 100M Perturbation Atlas
Description: Palmatine (chloride) perturbation in J82 cell line (Tahoe Therapeutics)
Set type: drug perturbation
Association: gene-drug perturbation associations by differential expression of gene following drug perturbation
Measurement: gene expression by RNA-seq

Increased expression (100):
- EXT1 (exostosin glycosyltransferase 1)
- INTS6 (integrator complex subunit 6)
- ERBIN (erbb2 interacting protein)
- HSP90AA1 (heat shock protein 90 alpha family class A member 1)
- PLOD2 (procollagen-lysine,2-oxoglutarate 5-dioxygenase 2)
- HNRNPA2B1 (heterogeneous nuclear ribonucleoprotein A2/B1)
- TLE4 (TLE family member 4, transcriptional corepressor)
- ASAP1 (ArfGAP with SH3 domain, ankyrin repeat and PH domain 1)
- VCL (vinculin)
- ZSWIM6 (zinc finger SWIM-type containing 6)
- PTK2 (protein tyrosine kinase 2)
- PDLIM5 (PDZ and LIM domain 5)
- DIAPH3 (diaphanous related formin 3)
- POTEF (POTE ankyrin domain family member F)
- SLIT2 (slit guidance ligand 2)
- TRIO (trio Rho guanine nucleotide exchange factor)
- SMC4 (structural maintenance of chromosomes 4)
- NAV2 (neuron navigator 2)
- DCBLD2 (discoidin, CUB and LCCL domain containing 2)
- ASPH (aspartate beta-hydroxylase)
- TPM1 (tropomyosin 1)
- ABL2 (ABL proto-oncogene 2, non-receptor tyrosine kinase)
- VEGFC (vascular endothelial growth factor C)
- ACTN1 (actinin alpha 1)
- MBNL1 (muscleblind like splicing regulator 1)
- SPOCK1 (SPARC (osteonectin), cwcv and kazal like domains proteoglycan 1)
- NALF1 (NALCN channel auxiliary factor 1)
- PLSCR1 (phospholipid scramblase 1)
- PICALM (phosphatidylinositol binding clathrin assembly protein)
- CRIM1 (cysteine rich transmembrane BMP regulator 1)
- KPNA4 (karyopherin subunit alpha 4)
- CALD1 (caldesmon 1)
- DST (dystonin)
- PTPRG (protein tyrosine phosphatase receptor type G)
- LPP (LIM domain containing preferred translocation partner in lipoma)
- IMMP2L (inner mitochondrial membrane peptidase subunit 2)
- RAD51B (RAD51 paralog B)
- MICAL2 (microtubule associated monooxygenase, calponin and LIM domain containing 2)
- SH3RF1 (SH3 domain containing ring finger 1)
- MSN (moesin)
- NEDD4L (NEDD4 like E3 ubiquitin protein ligase)
- HSPH1 (heat shock protein family H (Hsp110) member 1)
- FLNA (filamin A)
- SAMD4A (sterile alpha motif domain containing 4A)
- FNDC3B (fibronectin type III domain containing 3B)
- GLS2 (glutaminase 2)
- TENM3 (teneurin transmembrane protein 3)
- SMURF2 (SMAD specific E3 ubiquitin protein ligase 2)
- CD44 (CD44 molecule (IN blood group))
- MYH9 (myosin heavy chain 9)
- DDAH1 (dimethylarginine dimethylaminohydrolase 1)
- EIF4G3 (eukaryotic translation initiation factor 4 gamma 3)
- SMYD3 (SET and MYND domain containing 3)
- WNT5B (Wnt family member 5B)
- MACF1 (microtubule actin crosslinking factor 1)
- PRKDC (protein kinase, DNA-activated, catalytic subunit)
- STAT1 (signal transducer and activator of transcription 1)
- NSMCE2 (NSE2 SUMO ligase component of SMC5/6 complex)
- LMO7 (LIM domain 7)
- RNF213 (ring finger protein 213)
- ZC3HAV1 (zinc finger CCCH-type containing, antiviral 1)
- HERC4 (HECT and RLD domain containing E3 ubiquitin protein ligase 4)
- DOCK5 (dedicator of cytokinesis 5)
- SMAD3 (SMAD family member 3)
- BCAR3 (BCAR3 adaptor protein, NSP family member)
- UACA (uveal autoantigen with coiled-coil domains and ankyrin repeats)
- UBAP2 (ubiquitin associated protein 2)
- C6orf62 (chromosome 6 open reading frame 62)
- SERPINE1 (serpin family E member 1)
- RIMS2 (regulating synaptic membrane exocytosis 2)
- TIMP2 (TIMP metallopeptidase inhibitor 2)
- HIVEP2 (HIVEP zinc finger 2)
- HEG1 (heart development protein with EGF like domains 1)
- KLF12 (KLF transcription factor 12)
- STARD13 (StAR related lipid transfer domain containing 13)
- TFPI (tissue factor pathway inhibitor)
- MPRIP (myosin phosphatase Rho interacting protein)
- ATXN1 (ataxin 1)
- APLP2 (amyloid beta precursor like protein 2)
- EIF2AK2 (eukaryotic translation initiation factor 2 alpha kinase 2)
- RAB7A (RAB7A, member RAS oncogene family)
- TRA2B (transformer 2 beta homolog)
- BRIP1 (BRCA1 interacting DNA helicase 1)
- ANKRD17 (ankyrin repeat domain 17)
- CDKAL1 (CDKAL1 threonylcarbamoyladenosine tRNA methylthiotransferase)
- CEP128 (centrosomal protein 128)
- PPP1R10 (protein phosphatase 1 regulatory subunit 10)
- CLIC4 (CLIC family member 4)
- IPO9 (importin 9)
- TSC22D2 (TSC22 domain family member 2)
- SPTAN1 (spectrin alpha, non-erythrocytic 1)
- HSP90AB1 (heat shock protein 90 alpha family class B member 1)
- FAF1 (Fas associated factor 1)
- RIGI (RNA sensor RIG-I)
- PACS1 (phosphofurin acidic cluster sorting protein 1)
- LHFPL6 (LHFPL tetraspan subfamily member 6)
- ACTG1 (actin gamma 1)
- PODXL (podocalyxin like)
- FRMD6 (FERM domain containing 6)
- LAMC1 (laminin subunit gamma 1)

Decreased expression (100):
- HSPA5 (heat shock protein family A (Hsp70) member 5)
- FN1 (fibronectin 1)
- ABI3BP (ABI family member 3 binding protein)
- NDRG1 (N-myc downstream regulated 1)
- MT1X (metallothionein 1X)
- NAMPT (nicotinamide phosphoribosyltransferase)
- HSP90B1 (heat shock protein 90 beta family member 1)
- GAPDH (glyceraldehyde-3-phosphate dehydrogenase)
- FTL (ferritin light chain)
- TMSB4X (thymosin beta 4 X-linked)
- AKAP12 (A-kinase anchoring protein 12)
- F3 (coagulation factor III, tissue factor)
- GOLGA4 (golgin A4)
- HLA-B (major histocompatibility complex, class I, B)
- IGFBP3 (insulin like growth factor binding protein 3)
- PDIA3 (protein disulfide isomerase family A member 3)
- LOC112694756 (uncharaterized LOC112694756)
- UGCG (UDP-glucose ceramide glucosyltransferase)
- CXCL8 (C-X-C motif chemokine ligand 8)
- TMSB10 (thymosin beta 10)
- SEC61A1 (SEC61 translocon subunit alpha 1)
- OSMR (oncostatin M receptor)
- ARFGEF2 (ARF guanine nucleotide exchange factor 2)
- HIF1A (hypoxia inducible factor 1 subunit alpha)
- ELL2 (elongation factor for RNA polymerase II 2)
- HLA-C (major histocompatibility complex, class I, C)
- MMP12 (matrix metallopeptidase 12)
- ANXA1 (annexin A1)
- LMAN1 (lectin, mannose binding 1)
- NFKBIZ (NFKB inhibitor zeta)
- FTH1 (ferritin heavy chain 1)
- IL1RAP (interleukin 1 receptor accessory protein)
- ARF4 (ARF GTPase 4)
- RAD21 (RAD21 cohesin complex component)
- MT2A (metallothionein 2A)
- KPNB1 (karyopherin subunit beta 1)
- AHNAK (AHNAK nucleoprotein)
- CAVIN1 (caveolae associated protein 1)
- PGK1 (phosphoglycerate kinase 1)
- LOX (lysyl oxidase)
- ATP13A3 (ATPase 13A3)
- ZFR (zinc finger RNA binding protein)
- KDM3A (lysine demethylase 3A)
- SOD2 (superoxide dismutase 2)
- SF3B2 (splicing factor 3b subunit 2)
- UBE2V1 (ubiquitin conjugating enzyme E2 V1)
- CTSD (cathepsin D)
- GNAS (GNAS complex locus)
- PHACTR1 (phosphatase and actin regulator 1)
- NPEPPS (aminopeptidase puromycin sensitive)
- ETS1 (ETS proto-oncogene 1, transcription factor)
- SLC25A36 (solute carrier family 25 member 36)
- WDR45B (WD repeat domain 45B)
- RIOK3 (RIO kinase 3)
- ARF1 (ARF GTPase 1)
- ZNF841 (zinc finger protein 841)
- DLG1 (discs large MAGUK scaffold protein 1)
- HMGB2 (high mobility group box 2)
- RLF (RLF zinc finger)
- TPD52 (tumor protein D52)
- ZMYND8 (zinc finger MYND-type containing 8)
- STK4 (serine/threonine kinase 4)
- RNF168 (ring finger protein 168)
- GBE1 (1,4-alpha-glucan branching enzyme 1)
- RRBP1 (ribosome binding protein 1)
- ZNF292 (zinc finger protein 292)
- IGFBP5 (insulin like growth factor binding protein 5)
- ERO1A (endoplasmic reticulum oxidoreductase 1 alpha)
- FAM162A (family with sequence similarity 162 member A)
- RPS19 (ribosomal protein S19)
- PTPRF (protein tyrosine phosphatase receptor type F)
- PJA2 (praja ring finger ubiquitin ligase 2)
- ERRFI1 (ERBB receptor feedback inhibitor 1)
- MPZL1 (myelin protein zero like 1)
- NPPB (natriuretic peptide B)
- RAI14 (retinoic acid induced 14)
- UBA6 (ubiquitin like modifier activating enzyme 6)
- PLIN2 (perilipin 2)
- GPR107 (G protein-coupled receptor 107)
- P4HB (prolyl 4-hydroxylase subunit beta)
- SUCO (SUN domain containing ossification factor)
- COL3A1 (collagen type III alpha 1 chain)
- ARPC2 (actin related protein 2/3 complex subunit 2)
- RNF144B (ring finger protein 144B)
- TMEM41B (transmembrane protein 41B)
- SULF1 (sulfatase 1)
- WSB1 (WD repeat and SOCS box containing 1)
- JUN (Jun proto-oncogene, AP-1 transcription factor subunit)
- MXI1 (MAX interactor 1, dimerization protein)
- BHLHE40 (basic helix-loop-helix family member e40)
- RPS6 (ribosomal protein S6)
- HDLBP (high density lipoprotein binding protein)
- EIF1 (eukaryotic translation initiation factor 1)
- IER3 (immediate early response 3)
- RPL32 (ribosomal protein L32)
- MINDY2 (MINDY lysine 48 deubiquitinase 2)
- DPM1 (dolichyl-phosphate mannosyltransferase subunit 1, catalytic)
- TMEM263 (transmembrane protein 263)
- POSTN (periostin)
- ARL6IP1 (ARL6 interacting reticulophagy regulator 1)
